Organism: Mus musculus
Source: Enrichr library RNAseq Automatic GEO Signatures Mouse
Set type: genes differentially expressed between conditions of a GEO RNA-seq study

Up-regulated or higher (250):
Aak1, Acaca, Acap2, Aen, Agps, Aifm1, Alms1, Amd1, Ammecr1, Ankfn1, Ankib1, Ankrd11, Ankrd52, Ano3, Arhgap35, Aspm, Asxl2, Atp13a3, Atp2a2, Rad54l, Baz1b, BC030867, Bclaf1, Bod1l, Bptf,
Brca2, Brip1, Btaf1, Bub1b, C2cd3, Cacng2, Camk2b, Cbfb, Ccna2, Ccnb1, Ccnd1, Ccnd2, Cdc20, Cdk5rap2, Cenpe, Cenpf, Cenpi, Cep128, Cep164, Cep295, Cep55, Cgas, Chaf1a, Chek1, Chsy1,
Cinp, Cip2a, Ckap2l, Clasp1, Clspn, Cpsf6, Dbf4, Ddias, Depdc1b, Depdc5, Cit, Dhfr, Diaph3, Dlgap5, Dnajc13, Dsn1, Dst, Dyrk3, Dzip3, Ect2, Edem3, Elovl6, Eme1, Ep300, Ep400,
Ercc6l, Ercc6l2, Eri1, Esf1, Espl1, Exo1, Fam91a1, Fancd2, Fanci, Fancm, Fat1, Fignl1, Fktn, Foxm1, Frrs1, Fryl, Fzd6, Galnt7, Gas2l3, Gemin4, Gen1, Gm12693, Gm14276, Gm28036, Gm45140,
Gpld1, Gsdmc, Gtse1, Heatr5a, Hectd1, Herc2, Hmmr, Huwe1, Ift70a1, Igf2r, Kbtbd8, Kif14, Kif15, Kif18b, Kif20a, Kif20b, Kif22, Kif23, Kif2c, Kif4, Kifc1, Kirrel1, Kit, Klhl42, Kmt2a,
Knl1, Larp4, Lclat1, Tgs1, Lmnb1, Lmnb2, Ltn1, Man1a2, Map1b, Mcm10, Mcm8, Mdc1, Mdn1, Melk, Mgam2-ps, Mis12, Mki67, Mmut, Mrtfb, Mtdh, Myo9b, Naa25, Nabp1, Nav3, Ncald,
Ncaph, Ndc1, Ndc80, Nek2, Neto2, Nin, Nol8, Nr2c2, Nudcd1, Nuf2, Nup107, Nup155, Nup35, Oip5, Parpbp, Pcnt, Pds5b, Phf20l1, Pif1, Pknox1, Plch1, Plekhh1, Plk1, Pole2, Polq,
Ppfia1, Ppip5k2, Ppp6r3, Prkar2a, Pkd2, Prkdc, Prpf4, Prr14l, Psrc1, Ptpn14, Pum2, Racgap1, Rad54l2, Ranbp2, Rapgef6, Reep4, Rev3l, Rfx7, Rnf213, Rptor, Sanbr, Sdad1, Senp5, Setx, Sgo1,
Shcbp1, Siglec1, Ska2, Slc35b4, Slc6a6, Slf1, Slf2, Slfn3, Slfn9, Smc2, Spag5, Spdl1, Specc1, Stag1, Strn3, Supt16, Tasor, Tasor2, Tdg, Tecpr2, Tenm4, Thada, Timeless, Tln2, Tmed5,
Tnrc6c, Tpx2, Traf6, Traip, Trak2, Trip11, Trip13, Troap, Ttk, Ttc21b, Ttll4, Tubb4b, U2surp, Ubash3b, Usf3, Vps13c, Xkr5, Zfp106, Zfp111, Zfp292, Zfp518b, Zgrf1, Zranb3, Zwilch, Zwint

Down-regulated or lower (250):
1700007E05Rik, 5830454E08Rik, Abhd16a, Acbd6, Ackr5, Acvrl1, Adamtsl4, Adck2, Adss1, AI846148, Akap8l, Alkbh7, Ankrd16, Anxa11, Arf5, Arhgef4, Atf4, Atg16l2, Atp6v1f, B330016D10Rik, Bbc3, BC029214, Bcan, Bckdha, Begain,
Bhlhe40, Borcs6, Brd2, Card19, Ccdc85b, Ccn1, Ccnl1, Ccnl2, Cd274, Cd59b, Cirbp, Cited1, Clk1, Clk3, Clk4, Cngb1, Cnppd1, Col11a2, Coq8a, Coro6, Cox17, Cox6a1, Cox7c, Crygn, Csdc2,
Csrnp1, Dbndd2, Dbp, Ddah2, Ddit3, Ddit4, Dhrs3, Dlg4, Dnpep, Dtx3, Ecm1, Eif1, Eif3f, Eif4a2, Enho, Eno2, Fam193b, Fbxl12, Fcgrt, Fem1c, Fos, Frat2, Frs3, Gadd45b, Gadd45g,
Gatd1, Rgs16, Gm10136, Gm10288, Gm13204, Gm13477, Gm14057, Gm16353, Gm18301, Gm21769, Gm28043, Gm29216, Gm3052, Gm42927, Gm4332, Gm4335, Gm5617, Gm7008, Gnat1, Gpank1, Gpbp1l1, Gpr137c, Gpx4, Gyg1, H1f2,
H1f3, H2-K2, H2-Q10, H2-Q7, H2bc4, H2bc8, Haghl, Hdac11, Hid1, Hpcal1, Hspb1, Ier5, Ier5l, Irf1, Bri3, Junb, Klc4, Klf10, Klhdc8b, Kndc1, Lancl1, Luc7l, Map1lc3a, Map1lc3b, Mapk15,
Mapk3, Mettl17, Mettl26, Mid1ip1, Mmp11, Mpst, N4bp2l1, Naga, Naxe, Ndufa7, Ndufb5, Nfil3, Nfkbia, Nfkbiz, Ngrn, Ninj1, Nova2, Nphs1, Nr4a1, Nrxn2, Nsmf, Nxf1, Nyap1, Ogfod2, Ost4,
Oxld1, Pabpn1l, Paqr6, Pcgf1, Per1, Pex5, Phf1, Pim3, Pink1, Pisd-ps1, Plppr3, Plvap, Pnrc1, Poldip3, Polg2, Ppdpf, Ppef1, Ppm1j, Ppp1r35, Psenen, Pygm, Rara, Rarg, Rasl11b, Rassf1,
Rgl3, Zfp36, Sag, Rpl10-ps3, Rpl10a, Rpl18a, Rpl19, Rpl22l1, Rpl28-ps1, Rpl3, Rpl31-ps8, Rpl35, Rpl36, Rpl36-ps3, Rps10, Rps11, Rps12-ps3, Rps14, Rps15, Rps16-ps2, Rps20, Rps28, Rps29, Rps6-ps4, Rsrp1,
Rusc1, Sectm1a, Selenop, Sertad1, Sh3bp1, Sik1, Skil, Slc27a1, Smad7, Smim1, Smpd2, Smpdl3a, Snhg16, Snta1, Snx22, Sphk1, Sv2a, Taf1d, Tbx2, Thap3, Thra, Timp3, Tm7sf2, Tmem134, Tmem256,
Tmem35b, Tnfsf12, Tpt1, Trappc6a, Trib3, Trim46, Tsc22d3, Tst, Usp35, Vamp2, Wnk4, Wsb1, Xlr3a, Xlr3b, Zcchc7, Zfas1, Zfp579, Zfp580, Zfp622, Zfp773, Zfp954, Zfp968-ps, Zfr2, Zfyve21, Zscan2

Gene list: Melanoma Co-Cultured Hek293T Siglec1 GSE109077 1
Study: GSE109077
